Organism: Homo sapiens
Source: Harmonizome dataset NIBR DRUG-seq U2OS MoA Box Gene Expression Profiles
Set type: drug perturbation
Association: gene-drug perturbation associations by differential expression of gene following drug perturbation
Measurement: gene expression by RNA-seq

Increased expression (6):
FKBP1A, SCNN1A, TRAP1, MT2A, RPL37, RPL11

Set: AD-56-VO78_1uM
Dose=1uM, Serotonin, Serotonin receptor agonist targeting HTR1A, HTR1B, HTR1D, HTR1E, HTR1F, HTR2A, HTR2B, HTR2C, HTR3A, HTR4, HTR5A, HTR6, HTR7, HTR3B, HTR3C, HTR3D, HTR3E (Novartis, 5202)
Link: https://pubchem.ncbi.nlm.nih.gov/compound/5202
